# progesterone-4992

Organism: Homo sapiens
Source: Harmonizome dataset CMAP Signatures of Differentially Expressed Genes for Small Molecules
Set type: small molecule perturbation
Association: gene-small molecule associations by differential expression of gene following small molecule perturbation
Measurement: gene expression by microarray

Increased expression (97):
- NR2E3 (nuclear receptor subfamily 2 group E member 3)
- SCAND2P (SCAN domain containing 2 pseudogene)
- GPR39 (G protein-coupled receptor 39)
- LPCAT4 (lysophosphatidylcholine acyltransferase 4)
- TRIM29 (tripartite motif containing 29)
- COX6A2 (cytochrome c oxidase subunit 6A2)
- TRANK1 (tetratricopeptide repeat and ankyrin repeat containing 1)
- WDTC1 (WD and tetratricopeptide repeats 1)
- H1-6 (H1.6 linker histone, cluster member)
- MORC1 (MORC family CW-type zinc finger 1)
- GFI1 (growth factor independent 1 transcriptional repressor)
- TRIM31 (tripartite motif containing 31)
- COL6A1 (collagen type VI alpha 1 chain)
- GJA4 (gap junction protein alpha 4)
- FBXO41 (F-box protein 41)
- GABRG2 (gamma-aminobutyric acid type A receptor subunit gamma2)
- GNPTAB (N-acetylglucosamine-1-phosphate transferase subunits alpha and beta)
- KRT19P2 (keratin 19 pseudogene 2)
- TRIM15 (tripartite motif containing 15)
- PRDM14 (PR/SET domain 14)
- CAPN9 (calpain 9)
- NUDT7 (nudix hydrolase 7)
- GSTP1 (glutathione S-transferase pi 1)
- GSTT4 (glutathione S-transferase theta 4)
- TRPM2 (transient receptor potential cation channel subfamily M member 2)
- STC1 (stanniocalcin 1)
- CROCC (ciliary rootlet coiled-coil, rootletin)
- LILRB3 (leukocyte immunoglobulin like receptor B3)
- BTN3A1 (butyrophilin subfamily 3 member A1)
- MFAP5 (microfibril associated protein 5)
- DPY19L1P1 (DPY19L1 pseudogene 1)
- BAZ2A (bromodomain adjacent to zinc finger domain 2A)
- CACNB1 (calcium voltage-gated channel auxiliary subunit beta 1)
- BTNL3 (butyrophilin like 3)
- IRF9 (interferon regulatory factor 9)
- TTC9 (tetratricopeptide repeat domain 9)
- PLEKHO2 (pleckstrin homology domain containing O2)
- NOVA2 (NOVA alternative splicing regulator 2)
- NEURL1 (neuralized E3 ubiquitin protein ligase 1)
- XIAP (X-linked inhibitor of apoptosis)
- FMO5 (flavin containing dimethylaniline monoxygenase 5)
- DUOX1 (dual oxidase 1)
- CHAC1 (ChaC glutathione specific gamma-glutamylcyclotransferase 1)
- CHN2 (chimerin 2)
- NOP16 (NOP16 nucleolar protein)
- BAIAP3 (BAI1 associated protein 3)
- ITGB4 (integrin subunit beta 4)
- ZZEF1 (zinc finger ZZ-type and EF-hand domain containing 1)
- THAP3 (THAP domain containing 3)
- F13A1 (coagulation factor XIII A chain)
- TUBA3C (tubulin alpha 3c)
- DLK2 (delta like non-canonical Notch ligand 2)
- EPM2A (EPM2A glucan phosphatase, laforin)
- TLR5 (toll like receptor 5)
- ATG16L1 (autophagy related 16 like 1)
- GZMK (granzyme K)
- KLF9 (KLF transcription factor 9)
- NPAS3 (neuronal PAS domain protein 3)
- KDM4B (lysine demethylase 4B)
- HDLBP (high density lipoprotein binding protein)
- FYB1 (FYN binding protein 1)
- SLC43A3 (solute carrier family 43 member 3)
- IL36R (interleukin 36 receptor)
- CDC14B (cell division cycle 14B)
- FSCN3 (fascin actin-bundling protein 3)
- KIR3DS1 (killer cell immunoglobulin like receptor, three Ig domains and short cytoplasmic tail 1)
- IFIT1 (interferon induced protein with tetratricopeptide repeats 1)
- MAPKBP1 (mitogen-activated protein kinase binding protein 1)
- ORM1 (orosomucoid 1)
- GSK3A (glycogen synthase kinase 3 alpha)
- ACAN (aggrecan)
- CDKL1 (cyclin dependent kinase like 1)
- GRIP2 (glutamate receptor interacting protein 2)
- ADAM22 (ADAM metallopeptidase domain 22)
- MRTFA (myocardin related transcription factor A)
- CD177 (CD177 molecule)
- KMT2A (lysine methyltransferase 2A)
- PEG10 (paternally expressed 10)
- CCKAR (cholecystokinin A receptor)
- FBN2 (fibrillin 2)
- ADAM19 (ADAM metallopeptidase domain 19)
- ALDH2 (aldehyde dehydrogenase 2 family member)
- OAS1 (2'-5'-oligoadenylate synthetase 1)
- LEPR (leptin receptor)
- HAS1 (hyaluronan synthase 1)
- MAP1A (microtubule associated protein 1A)
- NT5M (5',3'-nucleotidase, mitochondrial)
- AGRN (agrin)
- THRB (thyroid hormone receptor beta)
- HLA-DRB6 (major histocompatibility complex, class II, DR beta 6 (pseudogene))
- KANK1 (KN motif and ankyrin repeat domains 1)
- RNF126P1 (ring finger protein 126 pseudogene 1)
- GPRC5B (G protein-coupled receptor class C group 5 member B)
- WSCD1 (WSC domain sialate O sulfotransferase 1)
- S100A13 (S100 calcium binding protein A13)
- CNN1 (calponin 1)
- HIVEP3 (HIVEP zinc finger 3)

Decreased expression (98):
EOGT TMEM183A BBC3 CLN6 SLC26A6 SF3A3 RAB3A CCDC186 RFTN1 HAUS6 RFNG APOD C1orf115 SCRN3 ST3GAL1 PRPH CLCF1 LYPD1 SMPDL3B PARPBP ZW10 P3H1 FER PARD6A WDR91
ZNF350 AGBL5 SLC9A1 SCAI PLCB3 FBXW7 ARHGAP10 FSD1 CHRM3 ADCY6 PTK6 CD302 MALL FOXRED2 STAG3L1 BCL7C CHKB ERCC3 PACS1 NECTIN3 CNP HSD17B1 DHRS3 ABCF3 HP1BP3
DEAF1 ATG9A MRPL2 RPGRIP1L N4BP3 ACTG2 COBL GTF2H4 ZBTB39 FAAH CYP2R1 RNF123 ADGRE5 CPAP QSER1 ZNF696 RPAP1 PHC1 AUH MAP3K2 ATAD5 CYP1A1 ACSL4 PGBD5 SHARPIN
SUPT3H DOCK1 POMT2 KLHL26 NDE1 AKAP12 ZNF668 BCL9 COCH MNX1 ARID3B ZNF468 TTC33 THBS3 NFE2L3 GLI3 CHMP6 ZNF787 CASD1 RNASEL ZNF322P1 URGCP TBL1XR1
